Organism: Homo sapiens
Source: Enrichr library LINCS L1000 Chem Pert
Set type: genes differentially expressed after treatment with a drug or compound
Resource: https://clue.io/

Up-regulated or higher (14):
CRB1, L1CAM, C5, CASKIN2, PTPN21, HAVCR1, C6orf62, DTNA, SLC29A1, LOX, ERBIN, ACO2, PLSCR2, SRC

Down-regulated or lower (11):
ABCC5, ATP6V0E1, CBX8, CHP2, FBXO9, GRN, JADE2, NALF2, PCBD1, PIK3C2B, PIN1

Gene set: CPC020 PC3 24H-BRD-K65455015-10.0
